Set: CPC014 A549 6H-t5323840-10.0
Species: Homo sapiens
Database: Enrichr library LINCS L1000 Chem Pert
Set type: genes differentially expressed after treatment with a drug or compound
Resource: https://clue.io/

Up-regulated or higher (110):
- ABCA4 (ATP binding cassette subfamily A member 4)
- ACTL6B (actin like 6B)
- ADCY9 (adenylate cyclase 9)
- ADD3 (adducin 3)
- ADGRE5 (adhesion G protein-coupled receptor E5)
- ADH5 (alcohol dehydrogenase 5 (class III), chi polypeptide)
- ADRA1A (adrenoceptor alpha 1A)
- AFF1 (ALF transcription elongation factor 1)
- AK2 (adenylate kinase 2)
- AMDHD2 (amidohydrolase domain containing 2)
- ANAPC13 (anaphase promoting complex subunit 13)
- ARF6 (ARF GTPase 6)
- ARHGAP12 (Rho GTPase activating protein 12)
- ARHGAP19 (Rho GTPase activating protein 19)
- ARHGAP22 (Rho GTPase activating protein 22)
- ATP6V0E1 (ATPase H+ transporting V0 subunit e1)
- BBS4 (Bardet-Biedl syndrome 4)
- BFSP1 (beaded filament structural protein 1)
- C10orf95 (chromosome 10 open reading frame 95)
- CARMIL1 (capping protein regulator and myosin 1 linker 1)
- CCL2 (C-C motif chemokine ligand 2)
- CD4 (CD4 molecule)
- CDK10 (cyclin dependent kinase 10)
- CEP290 (centrosomal protein 290)
- CEP57 (centrosomal protein 57)
- CEP68 (centrosomal protein 68)
- CEP76 (centrosomal protein 76)
- CLCNKB (chloride voltage-gated channel Kb)
- CLTA (clathrin light chain A)
- CNOT6 (CCR4-NOT transcription complex subunit 6)
- COCH (cochlin)
- CPD (carboxypeptidase D)
- CRYGB (crystallin gamma B)
- CRYGC (crystallin gamma C)
- DDB1 (damage specific DNA binding protein 1)
- DGAT1 (diacylglycerol O-acyltransferase 1)
- DKFZP434A062 (uncharacterized LOC26102)
- DNMT1 (DNA methyltransferase 1)
- DSN1 (DSN1 component of MIS12 kinetochore complex)
- DSP (desmoplakin)
- EAF2 (ELL associated factor 2)
- ECEL1 (endothelin converting enzyme like 1)
- ERG28 (ergosterol biosynthesis 28 homolog)
- FGF14 (fibroblast growth factor 14)
- H2BC8 (H2B clustered histone 8)
- HEMK1 (HemK methyltransferase 1, mitochondrial release factors N(5)-glutamine)
- HLTF (helicase like transcription factor)
- IL16 (interleukin 16)
- IL27RA (interleukin 27 receptor subunit alpha)
- IMPDH1 (inosine monophosphate dehydrogenase 1)
- IMPG1 (interphotoreceptor matrix proteoglycan 1)
- INE1 (inactivation escape 1)
- IPO7 (importin 7)
- ITPR1 (inositol 1,4,5-trisphosphate receptor type 1)
- JPT2 (Jupiter microtubule associated homolog 2)
- KCNJ16 (potassium inwardly rectifying channel subfamily J member 16)
- KCNK15 (potassium two pore domain channel subfamily K member 15)
- KERA (keratocan)
- KHDRBS1 (KH RNA binding domain containing, signal transduction associated 1)
- LMO4 (LIM domain only 4)
- LOC145678
- LSM14A (LSM14A mRNA processing body assembly factor)
- MAB21L1 (mab-21 like 1)
- MAP2K2 (mitogen-activated protein kinase kinase 2)
- MAPRE3 (microtubule associated protein RP/EB family member 3)
- MARS1 (methionyl-tRNA synthetase 1)
- MEIS3P1 (Meis homeobox 3 pseudogene 1)
- MTHFD2 (methylenetetrahydrofolate dehydrogenase (NADP+ dependent) 2, methenyltetrahydrofolate cyclohydrolase)
- MTMR7 (myotubularin related protein 7)
- NBR1 (NBR1 autophagy cargo receptor)
- NCK1 (NCK adaptor protein 1)
- NCR3 (natural cytotoxicity triggering receptor 3)
- NOS3 (nitric oxide synthase 3)
- NPEPL1 (aminopeptidase like 1)
- NPRL3 (NPR3 like, GATOR1 complex subunit)
- NRP1 (neuropilin 1)
- ODAD2 (outer dynein arm docking complex subunit 2)
- OGT (O-linked N-acetylglucosamine (GlcNAc) transferase)
- PAX4 (paired box 4)
- PKLR (pyruvate kinase L/R)
- PLCE1 (phospholipase C epsilon 1)
- POU4F3 (POU class 4 homeobox 3)
- PPP1R14B (protein phosphatase 1 regulatory inhibitor subunit 14B)
- PRAMEF11 (PRAME family member 11)
- PROS1 (protein S)
- PRPSAP2 (phosphoribosyl pyrophosphate synthetase associated protein 2)
- PRX (periaxin)
- PSG3 (pregnancy specific beta-1-glycoprotein 3)
- PSMB1 (proteasome 20S subunit beta 1)
- PTK2B (protein tyrosine kinase 2 beta)
- RAB11FIP2 (RAB11 family interacting protein 2)
- REEP4 (receptor accessory protein 4)
- RPA1 (replication protein A1)
- RREB1 (ras responsive element binding protein 1)
- SERPINB13 (serpin family B member 13)
- SIRT3 (sirtuin 3)
- SOX11 (SRY-box transcription factor 11)
- STAMBP (STAM binding protein)
- TAOK1 (TAO kinase 1)
- TRPM3 (transient receptor potential cation channel subfamily M member 3)
- USP15 (ubiquitin specific peptidase 15)
- WNT7A (Wnt family member 7A)
- XK (X-linked Kx blood group antigen, Kell and VPS13A binding protein)
- ZBTB24 (zinc finger and BTB domain containing 24)
- ZC3H7B (zinc finger CCCH-type containing 7B)
- ZNF10 (zinc finger protein 10)
- ZSCAN18 (zinc finger and SCAN domain containing 18)
- ZSCAN2 (zinc finger and SCAN domain containing 2)
- ZSCAN5A (zinc finger and SCAN domain containing 5A)
- ZSWIM1 (zinc finger SWIM-type containing 1)

Down-regulated or lower (41):
ALDH18A1, H2AC11, FDFT1, CYP3A43, ABCG1, CPS1, FPGS, CREBZF, TMCO1, ADCK2, BCAN, ELAC2, CACNB1, ACSL5, AZI2, DLK2, DEPDC5, DUSP7, CORO1A, ACSBG1, B3GALT1, XBP1, TP53BP1, CREBBP, RECK,
C6orf62, NUS1P3, ADCY2, CASP10, DPY19L2P2, FZD7, CEACAM5, DYNC2LI1, KNOP1, DNPH1, CDK1, TCERG1, ASS1, TMEM109, ABCA2, PPP1R17
